Altanserin
Homo sapiens, Enrichr library LINCS L1000 Chem Pert Consensus Sigs

Set type: genes differentially expressed after treatment with a drug or compound
Resource: https://maayanlab.cloud/sigcom-lincs/#/Download

Up-regulated or higher (244):
ABHD10, ACTA2, ACTG2, ACTN1, ADIRF, ADRB2, AGR2, ALCAM, ALDH1A1, ALDH5A1, ALDH6A1, ANXA13, APOD, AREG, ARHGAP29, ARHGAP32, ASPH, ASPN, ATG3, BBX, BHLHE41, BLNK, BPHL, C2CD5, CAB39,
CACNA1D, CARMIL1, CBR3, CD200, CD36, CD9, CD93, CD99, CDC20, CDH17, CEACAM5, CENPF, CENPU, CHEK2, CHST15, CIAO3, CKS2, CLDND1, CLEC11A, CLMN, CNN3, CNTN1, COL10A1, COL14A1, COL15A1,
COL3A1, COL5A2, COMP, CREB1, CSTA, CTSK, CX3CR1, CXADR, CXCL10, DACH1, DDX10, DKK3, DPYSL3, DUSP6, DUSP7, EBP, EDNRA, EFCAB11, EFHD1, EIF5, EIF5A, ELK3, ENOPH1, EPCAM, ERG,
ERLIN1, ESR1, ETNK1, EVI2A, EXT2, F2R, FABP4, FADS2, FBP1, FERMT1, FJX1, FNBP1L, FXYD3, GALNT6, GAS1, GCA, GEM, GINS1, GLUD1, GLUD2, GMDS, GNAI1, GNG11, GOLM1, GPSM2,
GPX2, HAL, HELLS, HEPH, HLTF, HMGA1, HMGB2, HNRNPL, HOXB7, HSD17B2, HSPA6, IARS2, IDH2, IDI1, IFI27, IFI44, IFI44L, IFI6, IFIH1, IFIT1, IFIT3, IGFBP5, IQCK, ITGA6, JAG1,
KCNJ2, KLK10, KLK6, KRT15, KRT23, LAMP5, LGR5, LMO2, LRRC15, LRRC17, LTBP1, LYN, MARCKS, MBP, MCUB, MELK, METTL5, MGP, MX1, MX2, MYB, MYBPC1, MYH11, MYLK, MYO5C,
NANS, NDE1, NFATC4, NFIB, NOLC1, NTRK2, NUDT9, NUP93, OAS1, OAS2, OAS3, OAT, OLFML3, PAPSS1, PBX1, PCDH9, PCM1, PDE4B, PIP, PLA1A, PLN, PPIH, PPP3CA, PRSS3, PSD3,
PTBP2, PTGIS, QDPR, RAB11A, RAP2A, RAPGEF5, RASGRP3, RBBP4, RFC4, RIN2, RNFT2, RPP40, RPS4Y1, RRS1, S100A8, SCGB2A2, SCML1, SCUBE2, SEL1L, SEMA3F, SFPQ, SFRP1, SFRP4, SH3BGRL, SLC12A2,
SLC35A5, SMAD1, SNRPG, SORBS1, SOX9, SPARC, SPARCL1, SPINK1, SPINT2, SPP1, SPRR1B, SPRR3, SQLE, SRGN, SSX2IP, STEAP1, SYBU, SYT1, TAC1, TBL1XR1, TERF2, TFDP1, TFF3, THAP12, THBS2,
TM4SF4, TMC5, TOX3, TP63, TPD52, TRPM4, TSPAN5, UBE2C, UBR7, UCHL1, UCP2, UPK1B, VAV3, VCAN, VRK1, WWTR1, ZBTB18, ZBTB20, ZNF395

Down-regulated or lower (247):
ABCC3, ABCF2, ACAA2, ACADVL, ACTA1, ACTC1, ADAMTS1, ADCY1, ADCY9, AKR1B1, ALOX5AP, APOE, ARHGAP44, ARHGEF18, ASL, ASNS, ASS1, ATP6V0E1, ATP6V1F, ATP8A1, BEX3, BHMT2, BMP2, BMP4, C1QA,
C1R, C3, C4BPB, CAPNS1, CASP7, CBS, CD177, CD3D, CD40, CD55, CD69, CDIPT, CGA, CHAC1, CHI3L1, CHST2, CITED2, CKM, CLU, CNOT3, COCH, COPE, COPS2, CORO1A, CP,
CRYAB, CST7, CXCL6, CYCS, EEF1A2, EIF3K, ELL2, ELP5, EMC3, EPHB6, EPN2, EPS8L2, ETFA, EXOC3, FAM193B, FBN2, FBXL12, FCER1A, FGG, FOLR1, FOSL2, G6PD, GABRE, GAL, GFPT2,
GHR, GPER1, GPRC5C, GPX3, GPX4, GSTK1, GSTT1, GYPC, HAX1, HBP1, HIGD2A, HLA-DQA1, HMGN3, HP, HPGDS, HSPA8, HSPB1, HSPB8, ICE1, IDH3A, IFITM1, IFITM2, IFITM3, IGFBP4, IKZF1,
IL32, IL7R, ITGB2, ITK, KCNK5, KLF9, KLHDC10, KLHDC3, KRT17, KRT7, L1CAM, LAPTM4B, LCK, LDOC1, LEF1, LPCAT1, LTF, LYRM2, MAP3K5, MCOLN1, MEOX2, MET, MICAL1, MPPED2, MSRB1,
MTCH1, MYH3, MYL12B, NBPF10, NCKAP1L, NDRG1, NELL2, NES, NEU1, NFATC3, NHERF1, NNMT, NOP10, NPC2, NSMF, OBSL1, OLR1, OPN3, ORM1, OS9, OXA1L, P3H2, PACSIN2, PCSK1N, PDE4DIP,
PDZD2, PER1, PERP, PFN1, PGBD5, PGGHG, PIEZO1, PKM, PLA2G2A, PLXND1, POLR1D, POLR2E, POLR2I, POLR2J, PON3, POR, PPL, PPP2R3A, PRKCQ, PRMT1, PSMB4, PTPN7, PTTG1IP, PYGL, RARRES2,
RBM34, RBM48, RBP4, RBPMS, RCAN1, RGS16, RHOB, RHOBTB3, RORA, RPRD2, RSL1D1, RUNX3, SAMSN1, SDC2, SDHA, SELENBP1, SEMA3B, SERPINE2, SF3B4, SIX2, SLC12A7, SLC1A3, SLC22A17, SLC2A5, SLC34A2,
SLC4A4, SLC6A8, SLC7A5, SLN, SLPI, SOD2, SPOCK2, SRP72, SRPRA, STUB1, SUV39H1, TAF11, TAF7, TARP, TAX1BP3, TBC1D2B, TCTA, TENM3, TENT5A, TFPI2, TGFB1, TLE2, TMEM176A, TMEM176B, TMEM267,
TMOD1, TNFRSF11B, TNFRSF21, TNIP1, TNNC1, TPM4, TRIB2, TRIP6, TTN, UBB, UQCRFS1, VAMP3, VAMP7, VAMP8, WDR41, XYLT1, YIPF5, ZDHHC11, ZIC1, ZNF277, ZNF468, ZNF586
